ERK5-IN-2_NCI-H661
Homo sapiens, Harmonizome dataset Tahoe Therapeutics Tahoe 100M Perturbation Atlas

ERK5-IN-2 perturbation in NCI-H661 cell line (Tahoe Therapeutics)

Set type: drug perturbation
Association: gene-drug perturbation associations by differential expression of gene following drug perturbation
Measurement: gene expression by RNA-seq

Increased expression (100):
HDAC9 TSC22D2 HSP90AB1 ANKRD33B NFKBIA EEF2 RAPGEF2 KMT2E SUPT5H PGAP1 HSP90B1 DST APP RALGAPA1 COL5A2 POLR2B POLR2A ZNF292 CALR SEMA3C DSCAM RYBP ACSL3 NOP58 PUM1
HNRNPC EIF3A HIVEP2 GLS2 YWHAE AKAP9 RLF MATR3 KMT2C GPBP1 SMG7 HSP90AA1 FNDC3B PHF3 CSDE1 WDR43 SF3B1 TPM3 HSPA9 PPP4R1 KDM5B HNRNPM TAF1D ITGB1 SFPQ
MKLN1 SETD5 WAC ENAH REV3L RERE HNRNPDL CDH19 CENPF TLK2 ARIH1 ZNF608 EIF4B PRTG NPM1 VAPA QKI NCKAP1 MARCHF7 SLC2A3 CNOT1 ANXA2 HNRNPA2B1 DYRK1A ARID2
EIF4G1 RBM25 PCBP2 HNRNPU ADAM9 EIF3H EEF1G CCNL1 MEIS2 SNAPC1 RBM5 SCAF8 CTDSPL2 BRD2 CEP350 COLEC11 CUL3 PPP6R3 NUP58 LUC7L3 U2SURP CDC73 DENND4C TCF7L2 ELF2

Decreased expression (100):
VIM, COL11A1, IMMP2L, CADM2, TMSB10, CDH10, PCDH9, COL3A1, COL1A2, ERBB4, GPC3, PTMA, NUCKS1, HCN1, PCLO, MDK, GAPDH, H1-0, CTNNA3, HSPA5, KCTD16, CTNNA2, PLPP1, TPT1, NCAM2,
CDH6, PRELID2, ADGRL2, GNAS, GALNTL6, WSB1, MAP4, ACTG1, CSMD3, RPS8, IRF2BP2, RPL35A, LRRC4C, ITGAV, MARCKS, RAD51B, ISG15, ARL6IP1, RPS21, BACH2, AHNAK, EMP1, HMCN1, ZC3H12B, KLHL5,
ZNF385D, SIPA1L3, BCAS3, ARHGAP24, TTC28, MYL12B, COLGALT2, ADGRV1, BMPR2, FTL, NPAS3, SAMD11, SOX2, SCD, B2M, NRG1, CNRIP1, USH2A, HS3ST5, PEG10, NFE2L2, KCNQ5, GSE1, FST, DARS1,
RAD21, SLC44A5, HS6ST2, LYST, S100A10, P4HA1, HSPB1, RPS24, RPS6, CAVIN1, METAP2, MRPS30, TMTC2, ZMYND8, CAPNS1, PROS1, ATP5F1E, UBE2B, KHSRP, LOC112694756, EIF1, CFDP1, PRR16, MRPS6, SLC5A3
